ARG-CSC-18
Homo sapiens, Enrichr library LINCS L1000 Chem Pert Consensus Sigs

Set type: genes differentially expressed after treatment with a drug or compound
Resource: https://maayanlab.cloud/sigcom-lincs/#/Download

Up-regulated or higher (248):
NCAM1, PNN, SH3GL2, PLN, CTPS1, PXMP2, SFTPB, POLR3E, LIMK2, SLC19A1, TCEAL2, S100B, LRP8, BCLAF1, CXCL9, GLS2, CACNA2D2, POSTN, RAMP3, RUVBL1, EN2, WFDC1, ZNF512B, CNN1, MAGEA3,
CCL5, SCD5, WSB2, RPF1, SLCO3A1, CX3CR1, MEIS2, CAMTA1, ENAH, SPOCK1, TREM1, COL4A5, NREP, PARP8, ADGRG6, VCAN, GNPTAB, CPE, TMEM158, TSPAN7, HS3ST3A1, PTS, TFB2M, NETO2, COG7,
UBFD1, AP1G1, ULK2, SPOCK2, TESC, POLR1C, MYBL1, HNRNPL, SCO2, PLOD2, PCP4, GALNT2, NDUFB2, FOXF2, MFSD1, NXN, TMEM255A, MEIS1, SHC1, STAR, GOLGA8A, PRKCA, RGS17, GREB1, TKTL1,
TRIM14, URB2, TSPOAP1, SPARC, TRIM24, NRXN3, KLHL23, KCNS3, KCNN2, EGFL6, MEA1, SLC25A1, AOC3, ATP2B4, GPRASP1, PRKD1, PTPRZ1, HMGN3, EIF2S3, PLCB4, ADAM23, TRIM2, SELENOW, PLXNC1, ITGA4,
SOBP, ESRP2, CTNNB1, INPP5A, NUTF2, ADAM22, PRSS21, EFR3A, THAP11, PAK1IP1, ADCY1, GNA11, CYBB, FGL2, MNS1, KIF13A, DBN1, NPRL2, CD96, DTL, BNC2, CCDC91, RRS1, TBC1D30, GRPEL1,
NT5DC2, RRM2, MXRA5, PYCARD, IFRD2, SFTPD, TFPI2, RALB, GFPT2, CCDC86, ELP1, RNF144A, RGS3, CNPY3, PLXNA2, PWP1, DNM1L, RTN1, MRPL3, GYG1, REXO5, CSRP1, GNAS, SLC25A36, GZMA,
ZFHX3, DENND1A, ANAPC13, APOBEC3B, AP3M2, TLR2, SCG2, KDM5D, SMYD3, NPTX1, EIF5A, ADARB1, RFX5, PRAME, LYZ, ME2, CDC45, STON1, MAP9, MPPED2, TPTE, BCHE, PDZRN3, SLC35F2, ROGDI,
EPN2, ATAD2, SLC25A14, ZNF239, TNIK, DCT, MNDA, SETD6, PPIF, P2RY13, SNX10, FABP6, RNASET2, GSPT1, WT1, FBXO11, ADGRL2, SLC12A8, MAGEA12, GREM1, CCNE2, GCH1, ATP9A, CADM1, SPCS1,
ADGRL3, COCH, CRKL, TMX4, DNAJB1, DKC1, AKAP1, CIAPIN1, NVL, CDC25A, PLEKHJ1, LMO3, TENT5C, PPP1R13B, SFTPA2, COQ8A, ROBO1, UNC119B, PLCB1, ISL1, REEP1, HOXD1, RPS6KC1, ALOX5, MAGEA6,
CACNA2D3, SMYD2, DIPK1A, CASP2, TIMM9, MYH10, MTCL1, C2CD2, LONP2, CSF3R, CCNE1, EXOSC4, GRIA2, SULF1, FAM162A, ARHGEF4, ALDH5A1, THBS2, RAD51C, ADGRA3, VLDLR, LGALS3BP, LMOD1

Down-regulated or lower (245):
ABCA8 ABCG2 ABHD4 ABLIM1 ACSL1 ACTA1 ADAMTS5 ADD3 ADGRG2 ADIRF AGR2 AKAP8L AKR1C3 ALCAM ALDH1A1 ALDH1A2 ALDOB ANPEP ANXA5 APOD APOE AQP3 AREG ATF3 AZGP1
BASP1 BBOX1 BCL2L1 BIN1 BIRC3 BLNK BTG1 CA12 CAPG CAPNS1 CASP10 CBLB CCL22 CCN2 CCNG2 CD52 CD81 CD9 CDA CDC25B CDKN1A CDO1 CEACAM1 CEACAM5 CEACAM6
CEACAM7 CFH CHAC1 CHI3L1 CHST15 CLCN3 CLDN10 CLDN4 CLIC5 CLU CRABP2 CRIP2 CRK CRYAB CXCL1 CXCL14 CXCL6 CXCL8 CYBRD1 CYP1A1 CYP1B1 CYP3A5 DAPK1 DDIT4 DEFB1
DEPP1 DNAJB6 DNAJC12 DUSP5 ECHDC3 ECM1 EDNRB EFHD1 EHF ELF3 EMP1 EMX2 ENC1 EPHA3 F2R F2RL1 FABP4 FABP5 FAM3C FBLN5 FSTL1 G0S2 G6PD GABARAPL1 GABRP
GCNT3 GDF15 GEM GJA1 GPR37 GPX3 GSTP1 HMG20B HMOX1 HOPX HOXB2 HPGD HSD11B1 HTATIP2 IER3 IER5 IFI27 IFIT3 IFITM1 IFITM2 IGFBP2 IGFBP4 IL15 IRF7 KLF4
KLF6 KLF9 KLK6 KRAS KRT1 KRT14 KRT17 KRT19 KRT5 KRT7 LAMP1 LAPTM4B LCN2 LGALS1 LHFPL6 LMO4 LPAR1 LY6D LY75 MAFB MAGT1 MALL MEF2C MICB MICU2
MLPH MMP10 MMP3 MMP7 MTA1 MUC4 MYO6 MYOM2 NAT1 NHERF1 NNMT NTRK2 OLFM4 PALLD PAPSS1 PAPSS2 PCK1 PDGFD PDGFRA PDK4 PDLIM4 PDZK1 PDZK1IP1 PELI1 PERP
PGAM1 PLAAT3 PLBD1 PLIN2 PLPP3 POLR2I PPARG PRDX1 PROM1 PSAP PTN RAB11FIP1 RABAC1 RAP2A RARRES1 RBM3 RBM47 RBP4 RGS2 RHOB RHOF RNASE1 S100A10 S100A2 S100P
SAT1 SCD SCGB2A2 SELENOP SERHL2 SERPINB5 SERPINB9 SERPINE2 SIRT3 SLC17A5 SLC1A1 SLC67A1 SLC7A11 SOX9 SPINT2 SWAP70 TACSTD2 TALDO1 TCN1 TFF1 TFPI TGFBR2 TM4SF1 TM4SF4 TMC5
TMOD3 TNFAIP2 TNFSF10 TNIP1 TNNC1 TPD52 TPST2 TRIM38 TRIP10 TSC22D1 TSKU TTC39A TUBB2A UCHL1 UGCG VTCN1 WFDC2 WSB1 ZKSCAN1 ZNF185
